Set: MCF7 MOMELOTINIB 10NM 24H
Species: Homo sapiens
Database: Enrichr library Sciplex Drug Perturbation Signatures 2025
Set type: genes differentially expressed after treatment with a drug or compound
Resource: https://jaspar.elixir.no/

Up-regulated or higher (498):
ETFA SCUBE2 SLC2A13 RAB3D PPHLN1 CRTAC1 NT5DC3 SHISA9 GNS SSH1 PPM1D PHLPP2 RBM6 RAB11FIP3 RPS6KB1 MREG NBPF11 ICE2 TXN2 CADM1 ZC3H3 KIAA0513 SPTSSB LPCAT3 VCP
CDKAL1 PARD6B ZMIZ2 RAB10 ITPRID2 AFF1 HERC4 ARID2 LDLR SLTM MECR MCM4 SKA2 PSMD13 RUNX1 ZDHHC12 MYL12A FDFT1 UBE2K CHD9 KDM5A ADCY1 TPD52L2 COX7A2 DSTN
DCDC2 TLE5 PALS1 TBC1D8 SEL1L DIAPH1 NAALADL2 FAM107B ERRFI1 RAB3IP GAN IP6K1 TAOK3 GPBP1 GATA3 GLG1 TMBIM6 DLC1 CNNM2 SPINT2 STARD10 UBE2I ATP6V1G1 FOXJ3 ETF1
MAP3K1 SLC25A25 ARID4A MFSD12 MAP2K3 LATS2 HOMER1 ATP1B3 P4HB ANKRD50 PGAP6 CLDN4 KIF2C ENO1 ABHD18 GPAA1 PACS1 TRIM37 AAGAB FAM120AOS GSTM3 PRUNE2 UBE4A RPL18 SLCO3A1
UPF3B ERBB4 YWHAZ PIP5K1A SCD LIN52 URI1 CARHSP1 NCOA1 TPM4 MCCC1 ITGB5 ARHGAP12 VMP1 PAWR TRMT2B ARMH4 ZFHX3 WIPF1 CDC42BPA FUT8 NUP160 PRKDC ITSN2 RNF168
FAU AMBRA1 CALCR SPOPL VAV3 CPA6 MKI67 CD9 MALRD1 UVRAG SMAD3 RPS28 RITA1 ATXN1 AOPEP RNF115 KPNA6 TMEM161B CCDC12 KRT80 ATRX UGCG PRKCH ASPM AP1G1
SLC20A1 FOS NRCAM POLH COL12A1 MACC1 PRPF3 STXBP1 CAMK1D ZER1 RAB6A TSTD1 UNK NCOA3 SCAF8 MTCH2 BRIP1 P4HTM YIPF4 ITPKC AUTS2 RNGTT REST RGS17 IRS1
ASCC3 NEBL SERINC5 SLC38A2 NUP43 GCH1 HERC1 UGDH PBX1 EEA1 CLIP1 PDPR CSRP1 IFI27 SLC26A2 RNF130 SKIL RMND1 NDE1 ZNRF1 H2AZ2 NDUFS8 TMEM116 ZBTB46 RPL37A
PPP1R12A DYM HS3ST3A1 DDX17 GDPD1 FAR1 BCAS4 ZNF609 BARD1 KMT2A ACYP2 NRP1 SH3BP5 TBC1D15 PSMB7 SKIC3 NRDC ATXN10 PTPRK SAE1 GNGT1 CHPF DGKZ LMNB2 GPC6
GOLM2 FZR1 BTBD9 NCAM2 NXNL2 ALCAM NCOA2 SEC61A1 TMEM64 SNX29 THSD4 SNX16 PSEN1 AGPAT2 BCAS3 PPP3CA LURAP1L RAD9A PRKG1 SLC7A5 MYH14 RPRD2 NECTIN2 ABAT MSI2
MPG MFHAS1 TSPAN15 KIF15 CEP350 ELOF1 RBL1 DEK ELF2 SCAMP3 TRIM24 PRSS23 SREBF2 GTF2F2 PPP1R12B ITGAV FDPS SLC30A9 SCAF11 ITGB4 KLHL12 BAZ1A TTLL10 MAML3 PPM1H
KANTR H2AC6 MAL2 HACL2 BAG3 ABL2 NR4A2 RAP2C NECAB1 RPL32 VCL PHACTR4 CAMSAP2 RPL3 PLXDC2 PALS2 SLC12A2 PDE8A PSME4 SREBF1 TRPS1 APP TOM1L2 XPO1 RC3H1
DNASE1 FASN SORT1 CRYL1 LGALS3BP SUCO STK38 UBAP1 PALLD SFTPA2 MLLT6 NCKAP5 PCDH7 LRCH3 TOGARAM1 IFITM3 LONRF2 ADAMTS19 H1-10 CD63 CPSF6 TRA2A GAPVD1 TOP6BL EYA2
CHST12 RAB22A TMEM97 CHLSN PSD4 LPIN2 EFR3B ABHD17C NIPBL MEIS1 SLC2A1 RDX FAM219A H2BC8 PPP1R13B IQGAP1 DAPK3 TRAM1 PSMB4 MED23 H3C4 MYH9 NBEA EIF2AK3 SLC10A7
TRAK2 TSPAN12 NSMCE2 TTC28 GIPC1 TEX2 ENTPD6 WWOX SON POTEF PDLIM1 CACNG4 SYNCRIP MAP3K3 GDE1 ITGA2 NAA16 RBPMS MED12 MYBL2 BCKDHB TNRC18 KLF7 SYTL2 WDR44
CLIC4 USP54 BTBD7 PLPBP SLC16A6 IFI6 POLR2A SPNS1 BTRC USP4 MDGA2 HELZ CGN MYO1E ERBB3 ASAP1 HIPK1 CCSER1 PODXL CLSTN1 FERMT2 FBXW5 SPATA2L SLC39A6 PRKD2
ARID1A SULF2 EPS8 AK1 ZBTB38 SLC19A2 BCL2 PREX1 AQR SNX14 POGZ CRACDL STC2 HOOK2 ANKRD27 BMPR1A STMN1 KCTD20 TPM1 REEP5 MPHOSPH9 TANC2 ATP6V0B ACSL3 CCDC150
CUEDC1 TUFT1 CDH18 RABGAP1L MBD4 FBXO11 ILRUN KHDC4 KIF14 DHCR7 ELP2 RETREG3 CEP170 KRT18 IBTK MORF4L2 UBE2H RANBP9 TNFRSF10B EP300 TBC1D9 PRELID1 ESR1 ECE1 OSBPL10
BRAF NEK7 GPRC5A YARS1 PRKCSH NDUFS1 ACTR2 NEDD9 COBL HUWE1 ZBTB7A INSR PLIN3 MLEC GRHL2 APMAP RHEB TUBB4B ATF4 AGO4 DNM1L MAST4 PTK2 MYO9A NPEPPS
GALNT11 SIN3B DCAF4 SLC6A4 LRRFIP2 RHPN2 PPP6R3 LRBA SUSD6 EML3 NDUFB7 FNDC3B QKI LY6E PCYT1A IFT52 DNASE2 UBR5 REEP3 CYB561 ANKUB1 NOP58 BSG

Down-regulated or lower (498):
ABCA12, ABR, ACBD6, ACTG1, ACTR10, ADAR, ADIPOR2, AGAP1, AGO2, AGR2, AKAP9, AMZ1, ANKFY1, ANKIB1, ANKRD28, ANKS1B, ANO6, ANXA4, AP2M1, APBB2, APPBP2, APRT, AREG, ARHGAP24, ASXL2,
ATAD2, ATP1A4, ATP9A, BAG1, BCL2L13, BCL9L, BMP7, BMPR2, BPTF, BRCA1, BUD23, CA12, CABIN1, CADPS2, CALM1, CASZ1, CCDC14, CCDC88C, CCND1, CCNI, CDK19, CDV3, CDYL, CELSR1, CERS6,
CFAP44, CHD6, CHURC1, CLEC16A, CLTC, CNKSR3, CNNM4, CNOT2, COMMD10, COX19, COX4I1, COX6C, COX8A, CREBBP, CRIP2, CSNK2A2, CTNNA3, CTNND2, CUL3, CUL5, CUX1, CYRIB, DAAM1, DCAF7, DCBLD2,
DDAH1, DDHD1, DDX39B, DDX46, DDX56, DDX6, DGCR2, DHRS7B, DHTKD1, DHX15, DHX9, DIDO1, DMXL1, DNAH14, DNAJC1, DNM2, DNMT1, DPM1, DPY19L3, DSPP, DST, EEF1A1, EEF1D, EEF2, EFNA5,
EIF2S1, EIF3I, EIF4B, EIF4G1, EIF4G2, EIF5B, EMCN, ENSA, EPB41, EPC2, EPS15L1, ETNK1, EVL, EXOC6B, EXT1, FAF1, FAM13B, FAM20B, FANCA, FARP1, FARS2, FBXL17, FEZ2, FKBP15, FMN1,
FOXO1, G3BP1, GAB2, GABPB2, GALC, GALNT1, GALNT15, GAPDH, GEMIN5, GFRA1, GGA2, GLO1, GNA12, GNAS, GOLGA2, GOLIM4, GPD2, GREB1, GSE1, GSK3B, GTF2IRD1, H3-3B, HACD3, HDAC8, HDGFL3,
HDLBP, HEATR5B, HEATR6, HECTD1, HELZ2, HERC2, HEXA, HID1, HIPK2, HIVEP3, HLA-E, HLTF, HNRNPC, HNRNPF, HNRNPM, HNRNPUL1, HOOK3, HPCAL1, HSP90AA1, HSPA4, HSPA9, HSPD1, IGF1R, IGFBP5, IMMP2L,
INPP4B, INTS8, IQSEC1, ISG20L2, ITCH, ITGB1, JAK2, JARID2, JMJD1C, KANSL1, KAT6B, KATNIP, KCNMA1, KDM2A, KDM5B, KIAA0319L, KIF16B, KIF21A, KMT2C, KRT19, KRT8, KYNU, L2HGDH, LCORL, LDLRAD4,
LMBR1, LOC112694756, LONP2, LRIG1, LRP1B, LRP6, LRPPRC, LRRFIP1, LSG1, MACF1, MACROD1, MAMLD1, MAP3K2, MAP3K5, MAP4K4, MAP4K5, MAPK8, MASTL, MBOAT7, MCCC2, MED13, MFSD11, MGMT, MIGA1, MIOS,
MLLT3, MRPL13, MRPL41, MRPS34, MTA3, MTSS1, MUSK, MYO6, N4BP2, NAA15, NAA50, NAPG, NASP, NAV2, NBPF10, NCAPD2, NCAPG2, NDFIP1, NDUFV3, NEMF, NEO1, NFIB, NHP2, NIN, NME1,
NOP56, NOS1AP, NPDC1, NR2F2, NRIP1, NSD1, NT5C2, NTN1, NUFIP2, NUMA1, NUP153, OCIAD1, OGA, ORAI2, ORC3, ORC5, OSBPL8, OSBPL9, PARD3, PCED1B, PCM1, PCNT, PCNX2, PDS5A, PDSS2,
PFN1, PGK1, PHF14, PHF3, PIAS2, PITPNB, PKN2, PLCB1, PLEKHA7, PLK2, PNISR, POLK, POLR1A, POU2F1, PPIA, PPIP5K2, PPM1B, PPP1R10, PPP2R5C, PRKAR1B, PRKCE, PRKCI, PRKCZ, PRKRIP1, PRLR,
PRRC2B, PSMB1, PSMD5, PTCD3, PTEN, PTGES3, PTMS, PUM1, RAB2A, RAB7A, RACK1, RAD51B, RALGAPA2, RANBP17, RARS2, RBM39, RBM4, RCOR1, RERG, RFX7, RHOBTB3, RIGI, RMDN1, RNF216, RNF38,
ROBO1, RORA, RPL11, RPL12, RPL13A, RPL26, RPL29, RPL30, RPL34, RPL35, RPL36, RPL38, RPL39, RPL7A, RPLP1, RPLP2, RPS11, RPS15A, RPS17, RPS2, RPS21, RPS23, RPS25, RPS27A, RPS3,
RPS6, RPS7, RPS8, RPS9, RREB1, RRM2B, RRP1B, RSBN1L, RSF1, RSL24D1, RSRC1, RTN4, RTN4RL1, RXRA, SAFB, SAPCD2, SCLT1, SDK1, SECISBP2, SECISBP2L, SENP6, SERBP1, SERPINA2, SERPINA3, SET,
SETBP1, SETD3, SETD5, SETX, SF3B1, SHANK2, SHLD2, SHROOM3, SHTN1, SIDT1, SIK3, SLC19A1, SLC24A3, SLC25A29, SLC39A9, SLC4A7, SLC7A2, SLX4IP, SMAD2, SMARCA4, SMYD3, SND1, SOX4, SPIRE1, SPPL2A,
SPTLC2, SRPK1, SRPK2, SRRM1, SRSF4, SSBP1, SSBP4, STAT1, STRBP, STRN3, STX8, SUMF1, SUMF2, SUPT16H, SYCP2, SYNE2, SYNGAP1, SYT1, TAC4, TAGLN2, TATDN1, TAX1BP1, TBL1X, TBL1XR1, TCERG1,
TCOF1, TFDP2, TFF1, THOC2, THOC7, TIAM1, TLK2, TLN1, TMEM120B, TMEM178B, TMEM87B, TMOD3, TMPO, TMSB10, TMSB4X, TNPO1, TNRC6A, TOP1, TPBG, TPM3, TPR, TRA2B, TRIM33, TRIO, TRIP12,
TSC22D1, TUFM, U2SURP, UBA52, UBB, UBC, UBE2E2, UBE2M, UBE2Z, UBE3C, UBL4A, UBR2, UBXN4, UBXN7, USP32, USP8, VAV2, VDAC2, VIRMA, VPS13A, VPS72, VWA8, WASF2, WASL, WDPCP,
WDR73, WWC1, XPO4, YLPM1, YWHAB, ZBTB20, ZC3H14, ZC3HAV1, ZDHHC20, ZFC3H1, ZFP36L2, ZKSCAN1, ZMYM2, ZMYND11, ZMYND8, ZNF121, ZNF148, ZNF217, ZNF292, ZNF652, ZNF800, ZNF83, ZSWIM6
